Organism: Homo sapiens
Source: CM4AI KOLF21J CRISPRi Gene Perturbation Atlas, Harmonizome

Up-regulated genes (289):
ABCA4, ABCB11, ABCC11, ABHD1, ACADL, ACP4, ADAMTS9, ADGRE1, ADGRG3, AGAP2, AGPAT5, AGR2, AGXT2, AKIP1, ANKK1, ANXA11, APBB2, APOBEC3H, ARHGAP20, ARL8B, ARMH2, ASGR2, ATP4A, ATP6V0D2, B3GALT2,
BCKDHB, BEST3, BFSP2, BIK, BLTP3B, BMP5, BORCS5, BST2, C16orf54, C16orf78, C2CD2L, C8orf89, C9, CALHM3, CALHM5, CALR3, CAPZA2, CCDC158, CCER2, CDC37L1, CDC42BPG, CDK20, CDO1, CELA2A, CEP295NL,
CFHR4, CHD1L, CKS1B, CLEC19A, CMKLR1, CMTM5, CNGA2, CPLANE1, CPO, CPSF4L, CSF1R, CSMD3, CYGB, CYP4Z1, DAW1, DBH, DCST1, DEFB131B, DHRS7B, DHRS9, DLG2, DMD, DMP1, DNER, DNMT3A,
DUSP23, EBF2, EBLN1, EFCAB11, ELAVL4, ERLIN2, F2, FAAH2, FAM171B, FAM209A, FGG, FLRT3, FMO2, FOLR1, GALNT8, GALNTL5, GBP3, GBP4, GBX2, GCSAM, GDF9, GDPD3, GFI1, GNA14, GNG12,
GNGT1, GNRH2, GOLGA6L9, GPR25, GRAP2, GRB14, GRM6, GTF2F1, H2AZ2, HACD1, HHEX, HPCAL1, HRG, HSD11B1, HYI, IAPP, IFIT1B, IL17F, IL6ST, INSL3, IQGAP3, ISY1, ITGAL, JUP, KCNB1,
KCNC2, KCND3, KCNE1, KCNE4, KCNG2, KCNJ11, KCNK3, KCTD4, KHDC1, KLK14, KLK3, KLLN, KLRK1, KPNB1, LAMB3, LDHC, LGALS12, LGALS7B, LGALS9, LILRB3, LINC02798, LOC114841035, LRRC47, LTBP2, LTF,
LYZL1, MAGEA4, MAGEB1, MC5R, MECOM, MED11, MEGF8, MMP17, MOS, MOV10L1, MTA1, MYO7B, MYOM2, MYOT, NECTIN4, NEU4, NOD2, NPIPB6, NPTX1, NR1H2, NR4A3, NRROS, NSUN4, NT5DC4, OR11A1,
OR2A12, OR6F1, ORC2, OSBPL9, OTOP2, OVOL2, PADI1, PAG1, PAPSS1, PARP15, PCDHB12, PCDHGA2, PCDHGA7, PCDHGB2, PCDHGB3, PCGF6, PDK3, PDS5A, PFKFB3, PHOSPHO2, PIGF, PLA2G4D, PLCL1, PLXND1, POLR2J2,
POU3F2, PRDM13, PROZ, PRRG1, PRRT1B, PRSS38, PTPRC, PUSL1, RAD51AP2, RASA1, RAX, RBM10, RC3H1, RNF157, RNF214, ROPN1B, RPL18A, S100A14, S100A3, S100B, SAFB, SCRT2, SFRP4, SFTA2, SGPP2,
SHD, SIGLEC11, SLC13A3, SLC22A13, SLC25A33, SLC2A1, SLC35B4, SLC39A3, SMIM15, SMTNL1, SNX11, SPCS1, SPIN4, SRARP, SRD5A2, ST6GALNAC2, STAG1, STK31, TAL2, TAS2R19, TAS2R5, TBC1D25, TBX3, TCEAL1, TDO2,
TDRD9, TENM2, TERB1, TEX12, TEX48, TEX53, TG, THEMIS, TMEM126A, TMEM215, TMEM238L, TMEM47, TMEM82, TMEM9, TMIGD2, TNFSF10, TNFSF18, TOLLIP, TP53TG5, TP63, TSGA10, TSGA13, TSNAX, TTC9, TXNL4B,
UBQLNL, UBR1, UBXN10, UCP3, UNC5C, UTS2, UTS2R, VAX2, VPS9D1, VSIG10L2, WDR97, WFDC11, WFDC8, ZNF471

Silenced gene: DND1
